NN-Dimethylformamide-140 mg/kg in Saline-Rat-Bone marrow-0.25d
Rattus norvegicus, Enrichr library DrugMatrix

Set type: genes differentially expressed in rat or human cells and tissues after a compound
Resource: https://ntp.niehs.nih.gov/drugmatrix/

Up-regulated or higher (303):
Tmem158, Psmd5, Prdx2, Coa5, Dctpp1, Serp1, Sars1, Tln1, Shmt2, Rexo2, Polr2f, Rhog, Kgd4, Adra1b, Lcp1, Slc6a9, Rpl39, Ndufa5, Ssbp3, Hmox1, RGD1561181, Zbtb7a, Slc6a8, Ecel1, Gsta2,
Cish, Mgat3, Slc48a1, Tyrobp, Atosb, Neu1, Dpf1, Atp1a3, Pgap6, Dpp7, Flna, Fancd2, Gar1, Pld2, Rps6, Bckdk, Apoe, Isy1, Mki67, S100b, Ndufs7, Ethe1, Ctss, Ubr4, Mybl2,
Usp5, Asic3, Tnf, Usp2, Sbk1, Capn9, Trnt1, Mgat1, Pole4, Zeb1, Arhgdib, Timm13, Hspa8, Mbd3, Rmnd5a, Trir, Msrb1, Gpnmb, Trim28, Tfdp1, Myh9, Zranb3, Mpp1, Prps1, LOC100125365,
Pbx3, Slc7a7, Gadd45gip1, Iqgap3, Il10ra, Ppp1r18, Canx, Dmac1, Tsc22d1, Srm, Cdc25b, Exoc3l4, Prpf6, Tubb4b, Marchf6, Lgals3, Rps3a, Cyp2c22, Selenow, Stmp1, Alad, Pfdn5, Urod, Leng9, Arap1,
Cmpk2, Ghdc, Slc25a33, Rapsn, Ube2b, Ptprj, Bri3, LOC366772, Anp32e, Lbr, Tln2, Or1e35b, Kmt5a, Scn4a, Phospho1, Adgre5, Mmp9, Pola2, Idh3g, Rps19, Exosc4, Hspa5, Myo1g, Slc7a12, Tubb5,
Selenop, Triobp, Deaf1, Mrpl14, Hacd2, H1f0, Adra1d, Atp5mc2, Incenp, Kdelr1, Copb2, Cstb, Tmem41a, Rnh1, Ddx24, Tmem256, Smco4, C1qb, Rack1, Hipk1, Kat2b, Fcna, Cox5a, Lsm8, Notch2,
Sdf2l1, Alox15, Dhrs11, Usp21, Psmd13, Klhl42, Ca3, Dot1l, Rraga, S100a4, Rpp30, Rps11, Itgb1bp1, Timm17b, Asns, Pdia4, Akt2, Or7a38e, Klhl22, Lamp1, Padi3, Rrp7a, Inpp5d, Slc4a1, Dpm2,
Gorasp1, Cyp1a1, Pom121, Mrfap1, Hmgb2, Vps51, Ckap5, Psmb7, Arf5, C1qc, Eif3g, Ncoa3, Comt, Fbxw11, RGD1564906, Stx1b, Csrp1, Abtb1, Prelid1, Tob2, Kcna2, Otud3, Neu2, Ccs, Mcm4,
Gda, Prg2, Dohh, Ampd2, Grn, Cd320, Mgst1, Vcam1, Dek, Ucp2, Larp1, Ptgds, Nkg7, Rps15, Tuba1b, Supt16h, Rps10, Spon2, Rnf10, Snx3, H2az2, Thpol1, Ifrd2, Slc7a1, Txn1,
Muc17, Abhd8, Wbp2, Fen1, Npc2, Srgn, Ciao2a, Prf1, Alox5ap, Gapvd1, Lsp1, Pklr, Tk1, Minpp1, Tmpo, Rab11b, Orm1, Setd1a, Mrps5, Katnbl1, Ctsz, Mpst, Atp5f1d, Kmt2b, Rai14,
P4hb, Cd63, Pcna, Bcl2l13, C1qa, Ncaph2, Sft2d1, Cnpy3, Serpina3m, Cxcl12, Mdh2, Srsf5, Rgr, Hp, Lrba, Mdc1, Fcnb, Ctbp1, Med15, Cited4, Ldha, Lcn2, Jkamp, Pfkl, Serpini2,
Numa1, Psmc5, Lsm12, Bcas2, Ndufb8, Rbck1, Tmem14c, Ltb4r, Dusp2, Ppp1r9b, Pnp, Dapk1, Smcp, Map4k3, Apeh, Rpl10, Alpk3, Hal, Usp7, Itgb7, Clybl, Taldo1, Echdc2, Rps17, Clk3,
Micos10, Ppa1, Vps36

Down-regulated or lower (297):
Abcb6 Acp5 Acta2 Acyp1 Adora3 Akap17a Akr1a1 Alas2 Ankrd13c Anxa1 Ap1s2 Arf4 Arhgap11a Arhgef3 Arid1b Arl5c Arrb2 Atp5f1a Atp5f1c Atp5mc1 Atp5pb Atp6v0b B3GNT1 Bach1 Bag6
Banf1 Bcap31 Blk Bpgm Bst1 Btg2 C20h6orf136 Ca2 Calm2 Calm3 Casp2 Cavin2 Cbln2 Ccdc167 Ccl6 Ccni Ccnt2 Ccz1 Cd37 Cd48 Cd53 Cd74 Cdc42ep3 Cdc50a Cdh1
Cdk1 Cdk11bl1 Cdkn3 Cenpt Cep85 Cerk Cfap141 Cfl1 Chd4 Chst10 Clcn1 Cnn2 Cnp Col10a1 Col1a1 Col9a2 Cotl1 Cox7a2l Cr1l Creg1 Cwc22 Cxxc5 Cycs Dalrd3 Ddx27
Ddx39a Ddx42 Ddx6 Dennd5a Dhrs1 Dnmt1 Dpp4 Dus1l Dync1i2 Dynll1 Eef1b2 Eef1g Eef2 Eif2s1 Eif3h Eif4a1 Eif4g2 Eif5b-ps1 Emc3 Emc6 Ewsr1 Fbxo11 Fbxo7 Fcgrt Fech
Fermt3 Fgl2 Fth1 Gadd45a Gch1 Ggh Glcci1 Gle1 Glod5 Glul Gmfg Gnb1 Gpc1 Gpcpd1 Gstp1 Gypc Habp4 Hadhb Hand1 Hmbs Hmga2 Hmgb1 Hmgn1 Hmgn3 Hnrnpk
Hnrnpm Hsbp1 Hspe1 Igfbp5 Il16 Inhbe Ip6k1 Isca1 Jagn1 Jchain Kcnn4 Kdelr2 Kel Khk Lig1 Lig4 Limd2 LOC120102456 LOC685548 Lsm14a Lyl1 Lyz2 Mag Map2k5 Marcks
Mif Mknk1 Mmp14 Mmp2 Mob1a Morc3 Mrpl18 Mrps11 Mta2 Mxd4 Ndufb5 Nfe2 Nlgn2 Nme2 Nop53 Npm1 Nptxr Npy Nudt16l1 Pacc1 Pcbp1 Pcolce Pcyt1a Pecr Pgk1
Phb2 Pik3cd Pitpna Pnrc1 Pnrc2 Popdc2 Ppil3 Prph Psma4 Psmb3 Psmb9 Psmc2 Psmc4 Psmd2 Psmd6 Psme2 Psme4 Ptp4a3 Ptpn11 Ptpn6 Pts Puf60 Rab11a Rab6a Racgap1
Ran Rasa3 Rbbp6 Rbbp7 Rbm39 Rbm8a Rbpms2 Rnaset2 Rnpep Rpl10a Rpl21 Rpl23 Rpl32 Rpl35a Rpl6 Rps20 Rps8 Rpsa RT1-DMb Sap18 Sdcbp Selenoh Sert1 Sf3b2 Sike1
Slc7a9 Slpi Smad5 Smap2 Smox Snrpb Snw1 Son Sparc Spp1 St3gal5 Stap1 Stk38 Stmn1 Stradb Sub1 Swi5 Syk Sypl1 Syvn1 Tacr1 Tagln2 Tap1 Tbc1d23 Tbca
Tbce Tcp11l2 Tes Tfrc Tgfbr1 Thada Tlnrd1 Tmcc2 Tmed10 Tmem50a Tnc Tollip Top1 Tpcn1 Tpm4 Tprg1l Tpt1 Trak2 Trappc13 Trappc2 Trim27 Trpm7 Tspan3 Ttyh3 Tusc3
Txnip Uba2 Ube2j2 Ubl3 Uhrf2 Uqcrh Use1 Usp33 Vdac2 Vim Wdr1 Wdr83os Xpo1 Xpo7 Ybx1 Ybx3 Ywhag Ywhah Zc4h2 Zfand6 Zfp469 Zup1
